Gene set: orciprenaline-4831
Species: Homo sapiens
Database: Enrichr library Old CMAP
Set type: genes differentially expressed after treatment with a drug or compound
Resource: http://www.broadinstitute.org/cmap/

Up-regulated or higher (100):
PCNX1, HIC2, SLC12A4, GUSBP3, LINC00472, ZFP30, RGS12, PMS2P2, IFI27, TNFRSF10B, DICER1, IFI6, PARD6B, GYG2, AKAP11, GNL3L, SIRT5, COPS8, JUN, SKIL, DNAJC24, PMCHL1, CACNB2, SH3BP2, WDTC1,
GK2, TNFRSF25, SLC35E1, MRPS18C, GRTP1, RNF39, RPL35A, COBLL1, WDR76, XRCC2, GSK3A, GPATCH2L, NDUFA5, IKZF1, CDKAL1, EXOC7, CRYGD, CFDP1, C1orf54, MED18, CCDC88A, SBNO1, BIRC7, PIK3IP1, CT62,
IDS, SLC35C1, FRMD4B, AGFG1, DEFA4, ZNF362, BCAS1, DMWD, IL20RA, SMPD2, PTPN1, UBOX5, DCTN1, ARID4B, ZNF304, IFT27, RABGAP1, ZNF609, GLIPR1, HOXB2, SYNE3, KANSL1L, SRGAP3, THOC5, FBXO9,
RUNX1, CD34, RND2, USP34, MPL, BAZ2A, GLDC, FBXW12, EDA, ZNF652, ZNF778, EFNA3, EPB41L5, ACTA1, CEP250, SIGLEC7, R3HCC1L, HTR4, HBD, GREB1, CYLD, MED25, ELN, ITGA6, RNF122

Down-regulated or lower (100):
- ABLIM3 (actin binding LIM protein family member 3)
- ADM (adrenomedullin)
- B3GALT4 (beta-1,3-galactosyltransferase 4)
- B3GNT2 (UDP-GlcNAc:betaGal beta-1,3-N-acetylglucosaminyltransferase 2)
- BAHD1 (bromo adjacent homology domain containing 1)
- CAPN15 (calpain 15)
- CAPN5 (calpain 5)
- CGA (glycoprotein hormones, alpha polypeptide)
- CHAF1B (chromatin assembly factor 1 subunit B)
- CISH (cytokine inducible SH2 containing protein)
- CLCN2 (chloride voltage-gated channel 2)
- CLN6 (CLN6 transmembrane ER protein)
- CLSPN (claspin)
- CNNM4 (cyclin and CBS domain divalent metal cation transport mediator 4)
- CORO7 (coronin 7)
- CRABP1 (cellular retinoic acid binding protein 1)
- DCUN1D2 (defective in cullin neddylation 1 domain containing 2)
- DET1 (DET1 partner of COP1 E3 ubiquitin ligase)
- DUSP5 (dual specificity phosphatase 5)
- EDAR (ectodysplasin A receptor)
- EPHA2 (EPH receptor A2)
- ERCC2 (ERCC excision repair 2, TFIIH core complex helicase subunit)
- FBXW7 (F-box and WD repeat domain containing 7)
- FLJ21369
- GCHFR (GTP cyclohydrolase I feedback regulator)
- GEMIN8 (gem nuclear organelle associated protein 8)
- GLS2 (glutaminase 2)
- GMPR (guanosine monophosphate reductase)
- HP1BP3 (heterochromatin protein 1 binding protein 3)
- HPS6 (HPS6 biogenesis of lysosomal organelles complex 2 subunit 3)
- HSPA1L (heat shock protein family A (Hsp70) member 1 like)
- HSPA2 (heat shock protein family A (Hsp70) member 2)
- IFT81 (intraflagellar transport 81)
- IGSF1 (immunoglobulin superfamily member 1)
- IL2 (interleukin 2)
- INCENP (inner centromere protein)
- INO80D (INO80 complex subunit D)
- KCNF1 (potassium voltage-gated channel modifier subfamily F member 1)
- KLF13 (KLF transcription factor 13)
- KLHL28 (kelch like family member 28)
- KYAT1 (kynurenine aminotransferase 1)
- LINC01963 (long independently transcribed non-coding RNA 1963)
- LOC150759
- LRRC20 (leucine rich repeat containing 20)
- MACF1 (microtubule actin crosslinking factor 1)
- MAP3K20 (mitogen-activated protein kinase kinase kinase 20)
- MATK (megakaryocyte-associated tyrosine kinase)
- MED15 (mediator complex subunit 15)
- MPI (mannose phosphate isomerase)
- MPP3 (MAGUK p55 scaffold protein 3)
- MRM1 (mitochondrial rRNA methyltransferase 1)
- MYLIP (myosin regulatory light chain interacting protein)
- NBEAL2 (neurobeachin like 2)
- NRSN2 (neurensin 2)
- NUDT2 (nudix hydrolase 2)
- ODF2 (outer dense fiber of sperm tails 2)
- ODZ3
- PER3 (period circadian regulator 3)
- PGBD5 (piggyBac transposable element derived 5)
- PLCB3 (phospholipase C beta 3)
- PNPLA6 (patatin like domain 6, lysophospholipase)
- PPP2R1A (protein phosphatase 2 scaffold subunit Aalpha)
- PRSS53 (serine protease 53)
- RAD54L2 (RAD54 like 2)
- RIPK1 (receptor interacting serine/threonine kinase 1)
- RNF146 (ring finger protein 146)
- RNF19A (ring finger protein 19A, RBR E3 ubiquitin protein ligase)
- RPL10L (ribosomal protein L10 like)
- S100A9 (S100 calcium binding protein A9)
- SAYSD1 (SAYSVFN motif domain containing 1)
- SCMH1 (Scm polycomb group protein homolog 1)
- SCML2 (Scm polycomb group protein like 2)
- SEMA4D (semaphorin 4D)
- SENP2 (SUMO specific peptidase 2)
- SETD1A (SET domain containing 1A, histone lysine methyltransferase)
- SLC12A5 (solute carrier family 12 member 5)
- SLC20A2 (solute carrier family 20 member 2)
- SLC26A6 (solute carrier family 26 member 6)
- SLC9A8 (solute carrier family 9 member A8)
- SOWAHC (sosondowah ankyrin repeat domain family member C)
- SPINK5 (serine peptidase inhibitor Kazal type 5)
- TAOK1 (TAO kinase 1)
- TCTN1 (tectonic family member 1)
- TDRD1 (tudor domain containing 1)
- TDRD7 (tudor domain containing 7)
- TMEM51 (transmembrane protein 51)
- TOPORS (TOP1 binding arginine/serine rich protein, E3 ubiquitin ligase)
- TSPAN1 (tetraspanin 1)
- TUBGCP5 (tubulin gamma complex component 5)
- TUT1 (terminal uridylyl transferase 1, U6 snRNA-specific)
- UAP1L1 (UDP-N-acetylglucosamine pyrophosphorylase 1 like 1)
- UBE2NL (ubiquitin conjugating enzyme E2 N like (gene/pseudogene))
- UNC119 (unc-119 lipid binding chaperone)
- UNC93B1 (unc-93B1 regulator of TLR signaling)
- USB1 (U6 snRNA biogenesis phosphodiesterase 1)
- ZFTA (zinc finger translocation associated)
- ZNF134 (zinc finger protein 134)
- ZNF510 (zinc finger protein 510)
- ZNF747 (zinc finger protein 747)
- ZW10 (zw10 kinetochore protein)
